GSE96649 1 V 2 DEXAMETHASONE HUMAN
Homo sapiens, Enrichr library RummaGEO DrugPerturbations 2025

Study: GSE96649
Set type: genes differentially expressed after treatment with a drug or compound
Resource: https://rummageo.com/

Up-regulated or higher (610):
SLC44A2, CPM, SNX1, SYT12, CLASP1, UBE2H, L2HGDH, MAP4K1, MAPT, PODXL2, H3-3B, MEIS3, MIMS2, GPR50, ADARB1, TAC3, CWC25, CBX4, RBM47, COTL1, FBXO32, SORT1, EIF2AK1, APLP2, MYH10,
ATP6AP1, CEACAM20, SAMD4B, UQCC4, FUCA1, DUSP12, DCXR, MAX, MAN1A1, ARRDC3, SPATA2L, FAM53C, TGM2, DNAI1, TRAFD1, ATP6V1A, ZNF80, SLC35D4, HMOX1, ATP6V0D1, DCBLD2, SPRING1, MYO1D, RDH8, KCNN4,
TOX4, MARCHF2, HLA-B, CLCN4, OTULINL, TES, ELOA, LIN54, TSPAN13, SNAPC1, MEAK7, CDKN2D, TC2N, GPN3, RTF1, ADGRA2, ORAI1, RHPN2, ATAD1, HSDL2, CADM4, EXT1, SHC1, PIGH, PREX1,
SREBF1, OPTN, H2AZ2, LIFR, TM2D2, YPEL2, MLEC, GRN, SEPTIN6, PLCG2, MAPRE2, PLAC1, SAA2, INAFM1, RNF114, ERRFI1, ULBP2, LTA4H, FOS, PITRM1, PEDS1, GPRIN1, HABP4, KLK6, STAU1,
VSIR, NPAS1, DPM1, DPEP2, TMEM50A, IFI30, BBLN, EID3, TAC4, NTAN1, TUFT1, ORMDL2, CEMIP2, OASL, FHIP1A, NOSIP, NRIP3, CFH, SNAP29, CYP4F22, CHPF, CHST11, CALM3, TSPYL2, LAMP1,
SLC43A2, SLC2A3, EBNA1BP2, DYNLL2, ARL3, METTL15, ASCC2, SERPINI1, DACT3, FTCD, SCPEP1, TRAPPC9, GPATCH1, ATP6V1B2, PCMT1, MPP2, HEBP1, EIF4A3, STUB1, SPAG9, OAZ2, ATP6V0A1, PLPPR2, CHD4, ZNF277,
KIFC2, PLCD1, PTEN, CCND3, DAD1, ANGPTL6, SLC38A1, MORN2, ATP6V1D, PSMD2, DNAJC1, TMCC2, SESN2, LGMN, ARRDC4, RARS1, ADAMTSL4, NPC1, NEDD4L, MARCHF9, PAQR5, TMEM255A, NFASC, VAMP3, GPR158,
FNBP1, HM13, GBP2, RPL3L, DHX16, CHGB, ATP6V1H, TIPARP, HAND1, TBC1D2, SLC25A25, PCP4L1, ELOVL4, ADISSP, H2BC12, H2AC6, ALKBH5, AREG, SCGB1D1, BCORL1, TXNDC17, ARL6IP1, FKBP1A, NAB2, STAT4,
TMED2, BCAS4, GYS1, GPRC5A, CLPTM1, MLF2, NMT2, SUSD3, MXD1, INSIG1, REPS1, WDR19, NID2, PLPP6, ANGPTL4, UBLCP1, SUPT5H, RAB31, PEG10, SLC12A4, GIT1, BICDL1, WSB1, HEXB, CLU,
H1-2, MXRA7, ATG2A, TNFSF9, LAMA1, RPL26L1, PLEKHG4, DUSP5, KDM1B, RNF216, NGFR, POLR2F, HPSE, KIF20B, RMDN3, TBCE, DNAL1, GSKIP, REEP6, TMOD2, H3C13, CALCOCO2, NOMO1, NLRP5, AP3S1,
TRAPPC5, MMP15, CAP1, MYL12B, COL5A1, CITED2, SFMBT2, PARP16, RUBCN, BEND4, PROC, SSBP3, LAMP2, PIP4K2A, GTF2B, CAMLG, UBTD1, SERPINB9, TBC1D20, RMC1, ALS2, LMTK3, PPFIA3, RMND5A, HOOK2,
H2BC5, CS, GTF2A2, RAB7A, FAM8A1, AGPAT1, ACSL3, ETFA, ACO1, TCEAL5, CALCB, HOXA1, C1QL1, CYTH1, STIM1, CYTH3, CYFIP2, LRFN3, CDKN3, IPO13, TPPP, ALDH6A1, ITGA7, SYTL2, UBE2S,
CCDC184, STC1, HADHB, PLCD3, ADIPOR1, C2orf78, BMF, ANKZF1, CTR9, SERINC2, TAOK3, EGFL7, DEPDC7, METTL23, ATP1A3, SEC14L1, ADIPOR2, PIP5K1A, TTLL6, FRMD6, SCN4B, RAB39B, UBXN1, VWF, ADGRB2,
VDAC2, CCDC110, ARHGAP9, PAIP2B, ATP6V0C, DNAAF4, SRXN1, TDRKH, PIK3R3, SEZ6L2, AGTPBP1, NXN, ABHD17A, ASMTL, JAK1, ADAMTS6, HDAC5, COX7A2L, BNIP3L, AIF1L, PDE4DIP, CR1L, TJP3, OSER1, CDH22,
SYT1, CORO1C, SYN1, DPYSL4, CHAC1, GFPT2, SPNS2, STAT3, WDR47, ABTB2, GMCL1, TRAPPC14, SLC25A44, GNS, NEURL1, TLCD2, LPCAT2, KCNC3, PKP2, CAPN5, UCP2, PTPN1, FGD6, ATP5F1B, PCSK1N,
PRKCA, A1BG, PIGV, MNAT1, CACNG7, MARK3, SBF1, TMCO1, ABCB9, RIOK3, SLC50A1, FBH1, A4GALT, ABCA7, NABP1, RNF167, CGN, CORO1A, DAGLB, VLDLR, TOM1L2, DHRS2, VCL, KCNH8, NCEH1,
MLF1, IDH3A, DLX4, APLP1, GCDH, SH3GL3, NCOA4, QSOX1, SFTPA2, PI4K2A, NATD1, UGCG, MAP2K1, NCCRP1, EHD4, MICU1, AMN1, CYB5R1, ANKRD54, COL5A3, GDF11, INA, H1-0, SIPA1, SBNO1,
YWHAG, MMAB, JPT1, MAOA, CAVIN1, CALCOCO1, MSRB1, BIRC3, MAPRE3, CDC37, MIPEP, LPCAT3, EMC3, LUZP1, B3GAT3, SYNPO2, NFS1, TXNIP, MFSD1, FNDC1, NOA1, MAN1C1, PDXP, CDC34, DAPK3,
DOCK4, PCYOX1, H3-7, DPF1, GRB2, H1-10, SH2B3, SNAP23, NKIRAS2, UPP1, PPM1G, DPYSL5, AP1B1, HCFC2, RNF10, FAM220A, PCCA, PLEKHB2, HDAC3, KIF21B, DHX40, CTNNAL1, SLC6A15, TOMM34, ROPN1L,
KCNH3, ASB6, FAM89B, PHF7, MMUT, SAMHD1, TNFRSF21, CHKA, SSX1, AGAP2, VGLL4, NLGN2, TIMP2, PLCXD2, TMC4, LRRC23, KIF3B, DNAJB1, VPS26A, RTN2, PPA1, MAP2K3, SAR1A, NOVA2, RAB11FIP1,
PGM2L1, NPTN, FOSL2, TFPI2, VGF, C9orf78, PSMD3, CKB, NR4A1, IER5, PNPLA2, ADCY9, ZFAND2B, PPM1H, EFNA4, CLEC11A, AAMDC, ALDOC, DOK7, BAIAP3, USB1, H2BC4, SLC25A39, KDM3A, ZDHHC11B,
MT2A, GDE1, CLEC16A, LDLR, H2AJ, ZMIZ2, TTC1, ADGRL1, NFE2L3, STAC2, CD22, DNAAF3, GPX4, PADI2, EGR1, CD59, SLC2A12, MAP1LC3B, AP2A1, PLRG1, KLLN, EHD1, TRIM2, NEFL, TPM3,
RTL9, NBR1, CGREF1, AP3D1, USP2, CCDC85C, PCDH10, ZCCHC12, KRT19, SYP, ZFP36, SLC25A21, MYO1E, SMAP2, LIMA1, ATP6AP2, TSPYL1, TXNDC16, SARAF, MAPK8IP1, ARG2, CDPF1, SETD3, CSF3, PPP1R12C,
ABTB3, HDGFL2, VTA1, AHR, SRP54, LAMB3, NXPH3, CCM2L, NRBF2, VASH1, MAD2L2, HCN2, KATNB1, SAP130, CRK, BCAM, FSCN1, GABARAPL2, ILRUN, NHERF1, CCNYL1, SLC16A3, GNA11, COQ10A, DLGAP3,
RNF149, IFT70A, CCN2, TUBA1A, EEIG1, PBXIP1, RTN3, MOGAT1, ZNF385A, MXI1

Down-regulated or lower (860):
ARL6IP5, LACTB2, FHL2, DUSP3, MTMR11, PLCH1, FAM20C, LASP1, RIPK2, PTBP1, SBK2, IGSF3, UPK1B, HNRNPC, HNRNPH1, ZNF710, CXXC1, RYK, HGD, EVPL, FBXO17, TRIM47, ITGB5, KIRREL1, SLC3A2,
PIR, HNF1B, VPS35L, KIF13A, SPACA6, PDIA4, CACNA2D1, GALNT10, FUCA2, CDK2AP1, INSL4, MARVELD2, IARS1, MTCL1, CACNG6, DDX5, FGL1, KIF23, EPB41L4A, TIMCC, PRNP, INTS14, ATP9A, FBXW4, DUT,
CXCL5, ATN1, GSDME, KIF15, SNX9, PFN2, MRPS27, BCL2L2, TCHP, ARRB1, SNTB1, GINS2, COL4A3, CKAP4, DAPK1, TARDBP, NPR2, SF3B3, HNF1A, ATIC, ILF3, BBX, RHOBTB3, TRIM65, SH3GLB1,
TBX18, SLC25A13, BID, EIF4A2, DGCR8, NFKBIA, CELSR1, PRDM11, GNL3L, TYW3, DIP2C, SORBS3, SLC38A6, SLC22A3, SLC7A1, PCSK6, DKC1, SRP68, PCSK9, CNNM1, GTF2I, IFNGR2, XRCC5, PRSS23, SEPHS1,
FAM149A, S100A10, HTR1D, MRAP2, TNS2, RNASE12, CNTNAP3B, MOCOS, HMGN2, IRAK1, SHROOM1, MAT2A, ZNF24, RSRC2, SLC25A43, IER5L, CNDP2, NCAPG, SCARA5, HSBP1L1, TAPT1, UHRF1, TFRC, ALDH18A1, BAIAP2L2,
DOCK1, NOP56, BEND7, EPDR1, NUP107, THBS1, GINS1, MELK, LAMB1, MRPL11, CBLN2, TARS1, YAP1, ANKLE2, HAS3, TRIM16, PGAP4, FUBP1, FERMT1, PTPRJ, TRIP13, ADCY8, RBMX, SRC, TM4SF18,
C19orf33, LHX1, PTBP2, WNT3, SLC7A5, FEN1, HFE, RAVER2, KDM5D, PRR15, DOCK10, USP22, VANGL1, EHD2, GINS3, NOVA1, ALG8, VAV3, ENOX2, GNG12, SRSF2, OSGIN1, SPTLC3, FRMD4A, DOLPP1,
MANSC1, FOXA1, PIP4K2B, ATP10A, HCFC1, PDIA6, E2F1, ZNF280D, MOV10, NUDT15, PDE3A, NPAS2, SLC22A23, MCM3, HSPA8, ARHGEF9, CDT1, CRTAP, AKR1C2, ZBED3, XBP1, BUB1B, JPT2, MATN2, NETO2,
PLEKHA7, HIPK3, INAVA, CEACAM6, SENP1, SQOR, TMEM156, SMARCC2, ZNF219, CDK5RAP2, MACROH2A1, TMPO, SRSF8, PPIF, DMTN, ADD2, SRSF4, AKR1B10, DNMT3A, TUBB, MLLT6, TXNDC5, EDARADD, ZC3HAV1, CCND1,
CASC3, CTBP1, AK4, SH2D4A, NCAPH, FGB, TLCD3A, TNS3, PLS3, PER2, PGGHG, IGFBP3, FSTL1, ZFX, REPIN1, HNRNPUL1, TMEM222, TMEM62, ATF5, LRRK2, FANCD2, AVEN, MCM6, TRIM8, COIL,
ZNF532, FOXF2, ARHGAP11A, HIPK2, NT5E, SVIL, DNAJC9, GPR107, GNE, RNF166, GNAS, DUSP4, HMGB3, PTGR3, TNFAIP8, APOBEC3C, C5, ARID1B, WDR76, SPINDOC, CENPN, PHGDH, TIMELESS, COX10, RBM19,
SLC16A2, HUNK, DOCK7, NUCKS1, RBM3, RGS20, LNX1, CDCA7, POGK, TRIB3, CP, CSE1L, MUSK, CTDSPL, SGCB, SHANK2, PLA2R1, SAMD11, SKA3, PARP2, COCH, PLCXD3, TMEM18, CD109, B4GALT4,
LARP1, TMEM97, NPR1, LRRC41, MVB12B, THSD4, RASSF9, TRMT2B, LRP3, SDC1, RBBP4, PRICKLE2, RCN1, NASP, ANXA4, TRIOBP, FARP1, NSMAF, PIF1, GALC, HDAC7, SMAD6, FOXM1, FOXA2, SPATA6L,
PDE9A, ABCC2, HNRNPK, BCOR, PXDN, PTDSS1, PIGU, TESMIN, VAV2, AP1M2, NHERF2, HNRNPL, CCDC198, AGO2, OAS1, VIM, TRIM68, DDX1, WIPF1, PRKACB, TRIP12, MCM4, SFXN4, SIRPA, STK32B,
DNM1, GCNT3, TPM4, CTPS1, TOP2A, MUC13, ETV1, UTP20, ENC1, LEPROT, VDAC1, FAM120A, CA12, SRSF6, LYN, SUSD1, HNRNPDL, UNK, MCM7, AKR1C1, PCBP2, ADCY1, BRPF3, MSH6, SMIM44,
GLUL, IPO5, XPO7, ULK2, BCAS1, MGST1, HNRNPAB, SLFN13, TP53I11, NIT2, TPM1, SMYD2, LIMCH1, ARHGEF11, ZNF503, PHF2, UBFD1, WTIP, TRPC6, MSI2, CTSS, DENND11, VPS52, KYNU, EMC1,
NCBP3, SEL1L3, PDXDC1, DERA, TNFRSF1A, CCDC14, DNA2, APBA2, CNKSR3, MZF1, RNF135, MAP4K4, NUP205, SLC12A7, EXOC4, PMEPA1, SYCP2, NRP1, RBPMS, POLE3, FANCC, PCDHAC2, DHRSX, RACGAP1, GPCPD1,
ZMYND11, AGR2, TIA1, AMIGO2, TGFBR2, B3GALT6, CSGALNACT1, DOCK5, PDE8B, BCAS2, CENPK, CAPN2, MLKL, CPLX2, PDGFD, DROSHA, CLIP1, GRAMD1B, UCK2, PDE4B, PTPN9, MLH3, QSOX2, KRCC1, RAD51AP1,
CHD3, TRAF5, SFXN1, PRRC2B, EIF2B5, PDE1C, SMOX, MMP7, ADCY6, RASEF, CCT5, GPX8, MTUS1, C12orf75, DSC3, SIPA1L3, SCD5, SERPINB8, CFLAR, BEND3, HTATIP2, ALDH3A1, RRM2, SYT13, VOPP1,
CNTNAP3, RAB15, EMP3, TRIP6, SMARCE1, HABP2, TFDP1, MND1, FBLIM1, ANXA3, SLC35E2B, TRA2A, DRAM2, FGA, PKP3, SCRN1, KPNA2, HSP90AB1, MTHFD1, RBM23, SLC25A15, TYSND1, KRT7, HGSNAT, MGAT4B,
GTSE1, B3GNT9, ASB9, SACK1H, SLC18B1, UBE2C, TONSL, MCMBP, ARPIN-AP3S2, TDP1, ARHGAP21, MAPK12, SLC11A2, NSMCE4A, NME6, AP2B1, FDX2, EPB41L1, CENPV, PLG, TOPBP1, SRPRB, ABCG2, DIS3L, ATXN10,
ECPAS, SPAG5, DNAJC7, CYP4F3, CUL7, UBTF, SLC45A4, LTAP1, FKBP9, TMEM117, TRAF3, ZWINT, JADE1, NAA25, METTL4, L3HYPDH, MISP, TOR4A, CSTF2, MYO19, ANGEL2, NEIL3, SMC1A, EPS8L2, NCOA2,
SRSF1, GABRA5, TOE1, INHBB, ATP9B, SNX5, EDN1, SCCPDH, TFPI, GSAP, NT5C2, REV1, AGPAT3, WSB2, CFH, ABCC3, ARFGEF3, DLG5, DERL1, MALL, EIF4G2, TOM1L1, NACC2, TOR1A, RANBP1,
CHRAC1, CHEK1, SMYD5, ZBTB38, KIFC3, FIGNL1, RNASEH1, ADCY7, CDK1, PRTFDC1, CLSTN3, SLFN11, GPD2, MYD88, MYO5C, PCIF1, DNAJC22, ZC3H7B, STRADB, SEC23A, RPH3AL, HERPUD1, RIN2, GBE1, MSL1,
HMGB2, B4GALT2, USF2, LMO4, DSG2, MPZ, SRSF3, TRIM5, C1QTNF1, ZNF644, CYFIP1, ARID1A, STK39, ERAP1, MAP3K8, TUBA1B, TSR1, GRWD1, RGS12, GNB1, LIN7A, FN3K, SACK1D, FZD6, BUB3,
TM4SF1, PBLD, TXNDC15, NSD1, TMT1B, NFKB1, CAPN1, XPOT, RNASEH2B, JRK, USP18, EARS2, LRP10, JADE2, NCSTN, H2AX, PPIE, CCDC102A, PRDM5, RABL3, CDH17, WDR1, ZNF189, RMI2, PRKAR1A,
ADGRA3, GTF3C6, RPS6KA4, MSANTD3, TFAP2C, TRIM44, XPO4, COL5A2, CLCC1, TTC27, NDUFA9, ABCC4, TMEM98, IGFBP4, ARGLU1, DHRS4, L3MBTL2, ZBED1, UFC1, MMAB, RAB43, USF1, OAS3, FST, THSD7A,
SRSF5, PPT1, PBDC1, TPGS2, ALDH3B1, CMTM4, NHSL3, TMTC4, MGLL, LRP5, FDPS, ACIN1, RPL7L1, C2orf72, TYMS, SEPTIN8, DENND1A, SLC38A1, CSDE1, RHNO1, PTPRM, NNT, INPPL1, LRRC8D, RBM39,
EEF2K, SLC4A4, CUL1, TJP2, CDC6, VRK2, KCTD15, DCTD, NCS1, SPATS2L, DDX17, TM9SF4, IGF2BP1, RAB27B, SCARA3, BRD8, MGAM, TACR1, BAZ2B, LPAR1, HOXB6, NSD2, LOC102724428, ERBB2, CD99L2,
ZNF618, RNASE4, RCC2, FKBP4, WDR82, MRPS15, YIPF6, MKKS, PVR, DNAJC5, TP53, CCNL2, KPNB1, PAPPA, RPRD2, DHX30, MLST8, GOSR1, DERL2, VSIG10, ACOT2, SOAT2, RAN, STEAP1, TXNRD3,
IL1R1, POGLUT3, CDCA5, TM4SF4, CERS2, PARP14, CCDC80, AURKA, MUC5AC, TRMU, C1RL, ARSD, FANCI, NQO1, UBE3B, E2F7, DHX9, POMK, ALDH1A1, DGKG, ANKRD44, PON2, CD44, IMP4, SLC2A4RG,
SFXN5, COL27A1, IFRD2, NPEPL1, TIRAP, NCKAP1, ANXA13, MAP2K6, PATZ1, PDHX, ALDH16A1, SUMO2, HDGF, PTGFRN, TUBB6, PGGT1B, PLK4, TMEM184A, PKN3, TMBIM4, VPS36, OPA3, RFC3, LHX8, ARSL,
ALDH5A1, LRP8, NGRN, PRKAR1B, SNRPE, MGME1, MLPH, DEGS1, TET2, MAP3K20, MTA3, DAZAP2, LRIG3, HOXB3, TLK2, DHFR, SLCO1B3, PDE8A, RIPK1, ANKRD18A, P4HTM, CPSF2, MMP24, QPCT, ACSS1,
NIPSNAP2, STOX2, SLC12A2, BARD1, PDE10A, ANAPC4, SERPINH1, SETD7, CHD1L, DNAJB12, COMMD7, RUSC2, SLC7A7, HLA-DMB, PKDCC, OGT, AK8, CIRBP, VPS72, LPGAT1, MACROH2A2, KEAP1, HMGB1, TIAL1, UNG,
DDX54, SEMA4G, MYOF, MANEA, SRSF7, ATL1, BRD3, ARNT2, AKAP7, TMPRSS4
